Set: CPC017 MCF7 6H-mg-132-10.0
Species: Homo sapiens
Database: Enrichr library LINCS L1000 Chem Pert
Set type: genes differentially expressed after treatment with a drug or compound
Resource: https://clue.io/

Up-regulated or higher (124):
ACTG1, ADH5, AKAP8L, AKR1A1, ALDOB, AMDHD2, AMT, AMZ2, ANKRD10, ANXA2P1, ANXA2P2, AP2S1, AP3S2, APEH, APOA1, APOE, ARHGAP25, ARHGAP28, ASRGL1, BATF, BNC2, BOP1, BTD, C11ORF48, C5,
C6orf62, CA12, CABP5, CACNG4, CACNG5, CACYBP, CALM3, CARMIL1, CASP5, CD40, CDHR1, CENPI, CEP135, CEP68, CEP83, CHRNA9, CILP, CLN3, CLPX, CLU, CNTN1, COG7, COL1A1, COX16, CPLANE1,
CRCP, CRTC3, CRY2, CTBP2, CTRB2, CXCL10, CYLD, DAP, DICER1, DSG2, DVL1, ELAC2, ENSA, EP300, EP400, ERGIC3, ERLIN1, ETV2, FAH, FAIM, FAM149B1, FBXL12, FERRY3, GAS2, GRID2,
HNF4G, HOMER2, HSD17B11, HSF1, HSP90B1, HSPH1, IGHM, ITGA5, ITGA6, KAT6A, KCNF1, LOXL1, MAP3K7CL, MBNL1, MELK, MIA2, MMP1, MTHFD2, MVB12B, MYO1F, NAXD, NEUROG3, NOP16, NOTCH1, NUSAP1,
PKP3, PPP1CC, PTK2B, RITA1, SH3BP5, SLC25A13, SMC1A, SMG7-AS1, SNCA, SORBS3, SPACA9, STIMATE, SYNGR3, TRAPPC13, TRIM13, UBE2C, UBE3B, UBQLN2, WASHC4, ZNF586, ZWILCH, ZWINT, ZXDB, ZXDC

Down-regulated or lower (112):
ACTL7A, ADAMTS7, ADD3, ADO, AFF1, ALDH9A1, ALDOC, APAF1, APOBEC1, ARHGEF12, ARHGEF17, ARID5B, ARL3, ARPC3, ASAH1, ASB1, ASCL3, ASGR1, ATP8B2, BAD, BAG3, BMP7, CADM4, CALD1, CALM1,
CALU, CASP10, CCDC33, CCDC40, CD3G, CD4, CD80, CDS2, CEMP1, CHIC2, CLPP, CMA1, COCH, COMT, COPB2, CRYZ, CTAG2, CTNNA1, DCP1A, DCPS, DENND3, DNAJA2, DSP, EFCAB11, EFCAB14,
EFNA4, EIF1AX, ELF4, EPAS1, ERAP1, EYA2, FBXO11, FERMT2, FKBP1A, GABBR2, GALNT10, GCAT, GLRA2, GNAI3, GNB1L, GPR161, GRIK3, GRK3, HLA-DMA, HLA-DRA, HLA-DRB6, HTR5A, IPO9, ITCH, JMJD6,
KCNK5, LEPR, LRPAP1, LSM14A, MTA1, MYL9, NFIL3, NPRL3, OXCT1, P2RY2, PDE4DIP, PIK3R3, POLR1HASP, PRUNE1, QKI, RPS6KA1, SKIC2, SOS2, SPAG7, SRCAP, TRAPPC6A, TUBB6, UGGT1, ULK2, WASHC3,
ZNF839, ZNF84, ZNF93, ZNHIT1, ZNRF4, ZP2, ZPBP, ZRSR2, ZSCAN12, ZSCAN16, ZYX, ZZEF1
